# Filgotinib_NCI-H460

Organism: Homo sapiens
Source: Harmonizome dataset Tahoe Therapeutics Tahoe 100M Perturbation Atlas
Set type: drug perturbation
Association: gene-drug perturbation associations by differential expression of gene following drug perturbation
Measurement: gene expression by RNA-seq

Filgotinib perturbation in NCI-H460 cell line (Tahoe Therapeutics)

Increased expression (100):
CD55, GAPDH, PDE4D, FN1, PM20D1, HSP90B1, DST, IGFBP3, MCL1, PDE10A, PDLIM5, MYOF, PITPNC1, BASP1, ZC3HAV1, RASSF8, GDA, KYNU, ELL2, PLEKHA5, EFNA5, FNDC3A, PSD3, ASPH, SPTBN1,
NPAS2, P4HB, COL5A2, COL8A1, EPB41L3, P3H2, SMOC1, LDHA, VCL, EEF2, ATP2B1, VIM, TBC1D8, LIMCH1, CANX, DOCK4, HERC4, DYNC1H1, SLC2A3, CD109, SERPINE2, FNDC3B, SLC2A13, EPHA4, TGFBR1,
SEMA3A, SLC44A1, ERRFI1, STC1, ARIH1, PCBP3, DOCK5, ZEB2, DGKD, SRGAP1, SMAD2, EGR1, SPOCK1, CDH11, COPA, NR4A3, DCBLD2, PDIA3, SAMD4A, PDE3A, AKAP13, ASH1L, SLC38A2, EZR, COL4A6,
PYGL, FTH1, AGTPBP1, MAP7, AGAP1, HSPD1, PABPC1, CSGALNACT1, PKM, B2M, CHL1, RGS2, MAML3, ANXA2, NHS, FLNB, NR4A1, PCBP2, CITED2, HLA-A, FMNL2, UBC, GRAMD1B, TGFBI, P4HA1

Decreased expression (100):
HSPA5, RPS24, TPT1, PTMA, MDM2, TXNRD1, AKR1C1, RPL23, RPL37A, HIF1A, RPL26, TAF1D, RPL34, RPL38, RPL9, WDR43, TNPO1, RPLP2, RPL12, EIF5B, NAP1L1, RPL35A, NOP58, HSP90AA1, EIF3A,
RPS25, HNRNPH1, LUC7L3, HMGB1, UCK2, RPS27A, TCERG1, HNRNPU, WRN, RPL31, RPS16, RPL17-C18orf32, DHX9, CMSS1, TMSB10, ANKRD10, RPS21, RPL36A, USP3, NOLC1, RPL35, WDR36, PA2G4, CYP1B1, CXCL1,
NCKAP1, G3BP1, KLF6, KDM3A, MDN1, RPS6KA3, RPS8, AKR1C2, FAR1, GADD45A, CALM2, NPR2, RPS13, RPL5, RPL6, NUP153, RPS29, PLCB4, PNISR, RTN4, DDX56, RPL13A, ANLN, TNKS, AHCTF1,
GPAT3, MARCHF6, HYCC2, RPLP1, MAP4K5, CEP85L, DKC1, NPM1, DNAH14, DNAJC2, NEMF, SNAPC1, CPSF6, RPS15, PAWR, DNAJC5, NOP56, TIAL1, XPR1, RPS3, SINHCAF, NPEPPS, NME2, FAM133B, POLA1
